Organism: Homo sapiens
Source: Harmonizome dataset Tahoe Therapeutics Tahoe 100M Perturbation Atlas
Set type: drug perturbation
Association: gene-drug perturbation associations by differential expression of gene following drug perturbation
Measurement: gene expression by RNA-seq

Increased expression (100):
- MCL1 (MCL1 apoptosis regulator, BCL2 family member)
- AKAP12 (A-kinase anchoring protein 12)
- ERRFI1 (ERBB receptor feedback inhibitor 1)
- HSP90B1 (heat shock protein 90 beta family member 1)
- HSPA5 (heat shock protein family A (Hsp70) member 5)
- ITPR2 (inositol 1,4,5-trisphosphate receptor type 2)
- PDE4D (phosphodiesterase 4D)
- ZCCHC7 (zinc finger CCHC-type containing 7)
- RAD51B (RAD51 paralog B)
- HERC4 (HECT and RLD domain containing E3 ubiquitin protein ligase 4)
- EIF4G3 (eukaryotic translation initiation factor 4 gamma 3)
- THSD4 (thrombospondin type 1 domain containing 4)
- AGAP1 (ArfGAP with GTPase domain, ankyrin repeat and PH domain 1)
- IMMP2L (inner mitochondrial membrane peptidase subunit 2)
- AEBP2 (AE binding protein 2)
- CANX (calnexin)
- ZSWIM6 (zinc finger SWIM-type containing 6)
- HSP90AB1 (heat shock protein 90 alpha family class B member 1)
- ERO1A (endoplasmic reticulum oxidoreductase 1 alpha)
- SYNE2 (spectrin repeat containing nuclear envelope protein 2)
- EXOC4 (exocyst complex component 4)
- KTN1 (kinectin 1)
- GRAMD1B (GRAM domain containing 1B)
- TPM3 (tropomyosin 3)
- ATXN1 (ataxin 1)
- HNRNPA2B1 (heterogeneous nuclear ribonucleoprotein A2/B1)
- LRPPRC (leucine rich pentatricopeptide repeat containing)
- PPP6R3 (protein phosphatase 6 regulatory subunit 3)
- DST (dystonin)
- INTS6 (integrator complex subunit 6)
- EEF1A1 (eukaryotic translation elongation factor 1 alpha 1)
- ERC1 (ELKS/RAB6-interacting/CAST family member 1)
- ASH1L (ASH1 like histone lysine methyltransferase)
- MDGA2 (MAM domain containing glycosylphosphatidylinositol anchor 2)
- KCNMA1 (potassium calcium-activated channel subfamily M alpha 1)
- PRKDC (protein kinase, DNA-activated, catalytic subunit)
- MACF1 (microtubule actin crosslinking factor 1)
- AFF3 (ALF transcription elongation factor 3)
- USP34 (ubiquitin specific peptidase 34)
- GBE1 (1,4-alpha-glucan branching enzyme 1)
- AHNAK (AHNAK nucleoprotein)
- RIMS2 (regulating synaptic membrane exocytosis 2)
- FNDC3B (fibronectin type III domain containing 3B)
- PDLIM5 (PDZ and LIM domain 5)
- TAS2R14 (taste 2 receptor member 14)
- HIVEP2 (HIVEP zinc finger 2)
- GOLGB1 (golgin B1)
- WWOX (WW domain containing oxidoreductase)
- PRELID2 (PRELI domain containing 2)
- PRKCE (protein kinase C epsilon)
- TRIP12 (thyroid hormone receptor interactor 12)
- ELL2 (elongation factor for RNA polymerase II 2)
- PHF3 (PHD finger protein 3)
- ITGB1 (integrin subunit beta 1)
- ZFAND3 (zinc finger AN1-type containing 3)
- RERE (arginine-glutamic acid dipeptide repeats)
- MYH9 (myosin heavy chain 9)
- EEF2 (eukaryotic translation elongation factor 2)
- VMP1 (vacuole membrane protein 1)
- NFAT5 (nuclear factor of activated T cells 5)
- WNK1 (WNK lysine deficient protein kinase 1)
- MTHFD1L (methylenetetrahydrofolate dehydrogenase (NADP+ dependent) 1 like)
- DOCK5 (dedicator of cytokinesis 5)
- IGF1R (insulin like growth factor 1 receptor)
- SETX (senataxin)
- SHANK2 (SH3 and multiple ankyrin repeat domains 2)
- COPA (coat protein complex I subunit alpha)
- MBD5 (methyl-CpG binding domain protein 5)
- YAP1 (Yes1 associated transcriptional regulator)
- GFPT1 (glutamine--fructose-6-phosphate transaminase 1)
- ANO6 (anoctamin 6)
- SCD (stearoyl-CoA desaturase)
- VCL (vinculin)
- PABPC1 (poly(A) binding protein cytoplasmic 1)
- YWHAZ (tyrosine 3-monooxygenase/tryptophan 5-monooxygenase activation protein zeta)
- PRH1 (proline rich protein HaeIII subfamily 1)
- JMJD1C (jumonji domain containing 1C)
- HOMER1 (homer scaffold protein 1)
- FBXO11 (F-box protein 11)
- KPNA4 (karyopherin subunit alpha 4)
- PDIA6 (protein disulfide isomerase family A member 6)
- VCP (valosin containing protein)
- LPP (LIM domain containing preferred translocation partner in lipoma)
- DSPP (dentin sialophosphoprotein)
- PTPRN2 (protein tyrosine phosphatase receptor type N2)
- CSGALNACT1 (chondroitin sulfate N-acetylgalactosaminyltransferase 1)
- R3HDM2 (R3H domain containing 2)
- BPTF (bromodomain PHD finger transcription factor)
- EIF2AK2 (eukaryotic translation initiation factor 2 alpha kinase 2)
- EXT1 (exostosin glycosyltransferase 1)
- ZNF638 (zinc finger protein 638)
- FMNL2 (formin like 2)
- BNIP3L (BCL2 interacting protein 3 like)
- ZBTB1 (zinc finger and BTB domain containing 1)
- SND1 (staphylococcal nuclease and tudor domain containing 1)
- SIPA1L1 (signal induced proliferation associated 1 like 1)
- DYNC1H1 (dynein cytoplasmic 1 heavy chain 1)
- HMGA2 (high mobility group AT-hook 2)
- GAPDH (glyceraldehyde-3-phosphate dehydrogenase)
- TLN1 (talin 1)

Decreased expression (100):
- TMSB10 (thymosin beta 10)
- PTMA (prothymosin alpha)
- RPL35A (ribosomal protein L35a)
- TPI1 (triosephosphate isomerase 1)
- TFPI2 (tissue factor pathway inhibitor 2)
- YBX3 (Y-box binding protein 3)
- RPS21 (ribosomal protein S21)
- MT2A (metallothionein 2A)
- MYL12B (myosin light chain 12B)
- RPS3 (ribosomal protein S3)
- PFN1 (profilin 1)
- TPT1 (tumor protein, translationally-controlled 1)
- RPL37 (ribosomal protein L37)
- HLA-B (major histocompatibility complex, class I, B)
- KLF6 (KLF transcription factor 6)
- RBM25 (RNA binding motif protein 25)
- RPS12 (ribosomal protein S12)
- NUCKS1 (nuclear casein kinase and cyclin dependent kinase substrate 1)
- RPL11 (ribosomal protein L11)
- RPL26 (ribosomal protein L26)
- MT1X (metallothionein 1X)
- FTL (ferritin light chain)
- RPL12 (ribosomal protein L12)
- RPL36 (ribosomal protein L36)
- RPL9 (ribosomal protein L9)
- IGF2 (insulin like growth factor 2)
- EGR1 (early growth response 1)
- RPLP0 (ribosomal protein lateral stalk subunit P0)
- EIF4A1 (eukaryotic translation initiation factor 4A1)
- RPS29 (ribosomal protein S29)
- RPLP1 (ribosomal protein lateral stalk subunit P1)
- HMGA1 (high mobility group AT-hook 1)
- VDAC1 (voltage dependent anion channel 1)
- RPL19 (ribosomal protein L19)
- ARPC1B (actin related protein 2/3 complex subunit 1B)
- PABPN1 (poly(A) binding protein nuclear 1)
- MYL12A (myosin light chain 12A)
- GSTP1 (glutathione S-transferase pi 1)
- RPS24 (ribosomal protein S24)
- PSMA7 (proteasome 20S subunit alpha 7)
- RPL36A (ribosomal protein L36a)
- BASP1 (brain abundant membrane attached signal protein 1)
- EIF5B (eukaryotic translation initiation factor 5B)
- ZBTB7A (zinc finger and BTB domain containing 7A)
- ATP5F1E (ATP synthase F1 subunit epsilon)
- TM4SF1 (transmembrane 4 L six family member 1)
- RPLP2 (ribosomal protein lateral stalk subunit P2)
- RPL23 (ribosomal protein L23)
- KPNB1 (karyopherin subunit beta 1)
- IFI6 (interferon alpha inducible protein 6)
- H3-3B (H3.3 histone B)
- PHLDB2 (pleckstrin homology like domain family B member 2)
- RPS15 (ribosomal protein S15)
- MIDN (midnolin)
- RPL34 (ribosomal protein L34)
- RTN4 (reticulon 4)
- S100A6 (S100 calcium binding protein A6)
- UBTF (upstream binding transcription factor)
- SSB (small RNA binding exonuclease protection factor La)
- ATP5F1B (ATP synthase F1 subunit beta)
- SLC25A5 (solute carrier family 25 member 5)
- RPS19 (ribosomal protein S19)
- CBX3 (chromobox 3)
- TMEM165 (transmembrane protein 165)
- SERF2 (small EDRK-rich factor 2)
- S100A11 (S100 calcium binding protein A11)
- RACK1 (receptor for activated C kinase 1)
- ZCRB1 (zinc finger CCHC-type and RNA binding motif containing 1)
- CAPZA1 (capping actin protein of muscle Z-line subunit alpha 1)
- LOC102724023 (glutamine amidotransferase class 1 domain containing 3B)
- NOP58 (NOP58 ribonucleoprotein)
- YWHAB (tyrosine 3-monooxygenase/tryptophan 5-monooxygenase activation protein beta)
- CAVIN1 (caveolae associated protein 1)
- KHDRBS1 (KH RNA binding domain containing, signal transduction associated 1)
- RPL31 (ribosomal protein L31)
- BSG (basigin (Ok blood group))
- SINHCAF (SIN3-HDAC complex associated factor)
- NEMF (nuclear export mediator factor)
- NME2 (NME/NM23 nucleoside diphosphate kinase 2)
- UQCRB (ubiquinol-cytochrome c reductase binding protein)
- RPS27 (ribosomal protein S27)
- ROMO1 (reactive oxygen species modulator 1)
- OSMR (oncostatin M receptor)
- RPL8 (ribosomal protein L8)
- SF3B2 (splicing factor 3b subunit 2)
- TUBA1C (tubulin alpha 1c)
- RPS10 (ribosomal protein S10)
- ZFP36L1 (ZFP36 like 1 zinc finger CCCH-type)
- RPL37A (ribosomal protein L37a)
- RPS27A (ribosomal protein S27a)
- SF3B6 (splicing factor 3b subunit 6)
- TUBA1B (tubulin alpha 1b)
- SEPTIN7 (septin 7)
- TUBB4B (tubulin beta 4B class IVb)
- S100A9 (S100 calcium binding protein A9)
- CALM2 (calmodulin 2)
- RPL7L1 (ribosomal protein L7 like 1)
- PTPRF (protein tyrosine phosphatase receptor type F)
- COX4I1 (cytochrome c oxidase subunit 4I1)
- PA2G4 (proliferation-associated 2G4)

Set: 8-Hydroxyquinoline_NCI-H23
8-Hydroxyquinoline perturbation in NCI-H23 cell line (Tahoe Therapeutics)
